Organism: Homo sapiens
Source: Enrichr library Table Mining of CRISPR Studies
Set type: hits from tables of published CRISPR screens

Genes (21):
- TBP (TATA-box binding protein)
- FOXA2 (forkhead box A2)
- SOX1 (SRY-box transcription factor 1)
- PPIA (peptidylprolyl isomerase A)
- GAPDH (glyceraldehyde-3-phosphate dehydrogenase)
- NESTIN
- ELF5 (E74 like ETS transcription factor 5)
- GATA6 (GATA binding protein 6)
- KLF4 (KLF transcription factor 4)
- GATA3 (GATA binding protein 3)
- EOMES (eomesodermin)
- ATP5F1A (ATP synthase F1 subunit alpha)
- CDH2 (cadherin 2)
- SOX17 (SRY-box transcription factor 17)
- ESRRB (estrogen related receptor beta)
- CDX2 (caudal type homeobox 2)
- ASCL1 (achaete-scute family bHLH transcription factor 1)
- POU5F1 (POU class 5 homeobox 1)
- ZFP42 (ZFP42 zinc finger protein)
- BMP4 (bone morphogenetic protein 4)
- PAX6 (paired box 6)

Gene set: Assays taqman analyses expression primers, PMC6576150 (Table1)
Study: PMC6576150
